Organism: Homo sapiens
Source: Enrichr library LINCS L1000 Chem Pert Consensus Sigs
Set type: genes differentially expressed after treatment with a drug or compound
Resource: https://maayanlab.cloud/sigcom-lincs/#/Download

Up-regulated or higher (247):
PPOX, APOD, SIK1, QRSL1, HP, LAPTM5, RRS1, KIAA0040, ATP2B2, HAL, KRT23, CXCL8, GAB2, AGR2, LSM5, UBE2G2, EHD4, TIMM10, SCGB1D2, CTSZ, HMGA1, FCHO1, CST6, RUBCNL, ENY2,
SEC14L1, CXADR, CASP2, LAMP5, SLC38A4, HSPA13, BEX1, CLC, ZNF395, FBXO11, CIAO3, ATP6V1H, PPP1R16B, NCALD, CHN1, CCL2, TPD52, EPAS1, ARG1, COL7A1, CAMK2N1, WIF1, CCN2, SYT1, SERPINI1,
RAB11FIP1, VWF, UQCRH, IFI44L, EEF1D, HSPH1, COL2A1, CX3CL1, COMP, CRK, S100A8, UGCG, PTN, MRPS16, SCNN1A, CALR, SLIRP, PKM, MMD, WASF1, LRIG1, TXNDC9, IFIT1, EXOSC4, MTA1,
SHC1, GLDC, APOLD1, SCUBE2, FAM107A, FA2H, TEX10, BIK, NRN1, GJA1, CNN3, TNC, RFC2, STXBP6, TMEM100, MMP10, ZFHX3, FGL1, SEC61G, TFPT, AKAP12, AZIN1, MCAM, RASSF2, TFPI2,
CBFB, TCEA1, SCGB2A2, PCDH9, PSAT1, KRT14, LSM8, DKK3, TRIM22, MMP11, GPC3, CCND2, HIVEP2, GRK2, FGB, CYP4B1, SPTBN1, E2F2, PLPPR1, PFKL, RSL1D1, KRT20, TCEAL9, FABP1, PAK1,
TGFBR2, ENOPH1, PLGRKT, TOX3, NFIB, ACD, LTBP3, STK39, RBM34, MMP12, IFITM1, RBBP5, CSRP1, LHFPL6, CANT1, NARS2, ID3, MRPL13, THY1, SLC25A32, POLR2K, CLNS1A, SEMA5A, MT1X, TCN1,
PLA1A, SPINK1, RAB25, SYBU, TBL1XR1, RGCC, SMU1, CPA3, HIP1, AEBP1, SRC, NTRK2, CHD7, IFI6, SCG5, LRP4, ELOC, CCNF, E2F5, EIF5A, IFI27, KRT8, TCL1A, APBB2, CCDC69,
BACH2, MX1, CD9, ZHX2, NKX2-2, ARHGDIB, KHDRBS3, LEFTY1, GPSM2, CLTB, EHF, TERF2, MTUS1, FABP5, PLXNB1, PEA15, CHST1, SLC20A1, EIF2S3, NEDD9, NSG1, TF, GDF15, SYNJ2, TCF4,
NR2F1, UPK1B, PROSER1, MDK, S100A2, VPREB3, PSPH, LTBP2, GRB7, SPARCL1, OAS3, PAX5, TUBA4A, MAP3K9, MNAT1, RARRES1, KRT5, BEX4, CD72, ACTN1, CD52, SRGN, GPATCH8, KIF5C, EZR,
NME1, IPO13, RPS26, CCK, SERPINH1, UTP14A, PODXL, CLEC2D, HACD3, CEACAM1, SCGB2A1, HPS4, NT5E, FCGRT, TIMM9, PLEKHB1, IL1RAP, LBH, SNRPE, CCN1, RCAN1, PATZ1

Down-regulated or lower (242):
ABCC3, ABHD17A, ABHD4, ACAA2, ACP2, ACSL1, ACTA1, ACTC1, ADA2, ADGRA3, ADGRG6, AHNAK, AK1, AKR1C1, AKR1C2, AKR1C3, AKR7A2, ALDH1A2, ALDH2, ALDH3A2, ANGPT1, ANK2, ANPEP, ANXA4, ASS1,
ATP8A1, AXIN1, BCAP31, BDH2, BIN2, BLVRB, BSCL2, BTBD3, C5AR1, CAPN2, CAPNS1, CASP10, CASQ2, CCDC28A, CCDC86, CCL5, CCNG2, CCR2, CD14, CD302, CD46, CD8A, CDC25B, CDC34, CDC42EP3,
CDC45, CDIPT, CDK6, CDKN2C, CES3, CETN2, CHST2, CITED2, CKB, CKM, CLEC7A, CLIC1, COL4A3, COQ8A, CRYAB, CTBS, CTSA, CTSC, CX3CR1, CXCL13, CYBRD1, CYP1A2, CYP1B1, CYP27A1, DAPK1,
DCTD, DES, DHX32, DIXDC1, DLC1, DLK1, DMXL2, DPYD, ECHDC2, EML1, EML3, EMP3, ENO3, FAM117A, FBXL12, FBXL5, FGF13, FGL2, FHL1, FNBP1, FSD1, G6PD, GALC, GALNT11, GHITM,
GNAS, GOLGA8H, GSTA4, GSTT1, GUSB, GYPC, GZMA, HACD1, HBD, HIRA, HMG20B, HOMER3, HOPX, HSPB6, HSPB7, HSPB8, IARS2, IDH2, IL2RG, IMPA2, IRAK1, ITGAM, KDM5D, KLF11, KLF4,
KLHL41, KLRK1, KYNU, LAIR1, LAPTM4A, LGALS2, LGALS3, LPAR6, LTF, MAF, MAGEA12, MAGEA3, MAGEA6, MAGEB2, MAMLD1, MAOA, MAP2K2, MB, MCOLN1, MEIS2, MOXD1, MSLN, MSRB2, MTMR2, MXI1,
MYBPC1, MYH3, MYL1, MYL2, MYL4, MYO1F, MYOF, MYOT, NAMPT, NES, NHERF1, NINL, NOTCH2, NOTCH2NLA, NPR3, NQO2, NUDT11, NUP85, OLFML2A, P3H2, PDE1A, PDIA3, PDLIM3, PDZK1IP1, PDZRN3,
PER3, PHLDA2, PIEZO1, PIGB, PINK1, PLA2G2A, PLAC8, PLAGL1, PLBD1, PLXNB2, PNRC1, POLR2I, POSTN, PRKCQ, PRMT1, PROM1, PRUNE2, RAB9A, RAD23B, RASGRP1, RBPMS, REEP1, RHOBTB3, RNF130, RPS4Y1,
RRAS, RRAS2, RTN1, SCD5, SDF4, SELENBP1, SERPINA1, SFRP1, SGCG, SGK1, SIDT2, SLC3A1, SLC4A1, SLC4A4, SLC7A7, SLN, SMPX, SOD3, SOX11, SPATS2L, SRPRA, STUB1, TARP, TCTN1, TES,
TFPI, TGFBI, TLK2, TLR4, TM9SF3, TMEM158, TNFAIP8, TNFRSF21, TNNC2, TNNI1, TTN, UGT2B28, USP13, VAMP7, VCAN, VNN1, ZNF83

Set: BML-190
